# Gene activation affects response to chemical in K-562, Abt-751 400.0 nM

Organism: Homo sapiens
Source: BioGRID ORCS
Library: CRISPRa Targeted Library (Weissman, 2017) (CRISPRa, activation, sunCas9)
Format: Pool, positive and negative selection
Genes scored: 514
Analysis: Log2 Fold Change (L2FC)
Hit criterion: Score.1 (Rho (Log2e Treated vs. Untreated)) > 0.15 OR Score.1 (Rho (Log2e Treated vs. Untreated)) < -0.15
Study: Jost M (2017), PMID 28985505

activation of hit genes results in decreased sensitivity to Abt-751 (positive rho score) or increased sensitivity to Abt-751 (negative rho score)

Hits (147):
- SLC4A1 (solute carrier family 4 member 1 (Diego blood group)): Rho (Log2e Treated vs. Untreated) 1.07
- IGDCC3 (immunoglobulin superfamily DCC subclass member 3): Rho (Log2e Treated vs. Untreated) 0.943
- IER5L (immediate early response 5 like): Rho (Log2e Treated vs. Untreated) 0.858
- DUSP9 (dual specificity phosphatase 9): Rho (Log2e Treated vs. Untreated) 0.818
- FOXL2NB (FOXL2 neighbor): Rho (Log2e Treated vs. Untreated) 0.78
- IKZF3 (IKAROS family zinc finger 3): Rho (Log2e Treated vs. Untreated) 0.76
- PRDM1 (PR/SET domain 1): Rho (Log2e Treated vs. Untreated) 0.746
- FOXA3 (forkhead box A3): Rho (Log2e Treated vs. Untreated) 0.729
- ARID1A (AT-rich interaction domain 1A): Rho (Log2e Treated vs. Untreated) 0.729
- PRTG (protogenin): Rho (Log2e Treated vs. Untreated) 0.69
- SAMD1 (sterile alpha motif domain containing 1): Rho (Log2e Treated vs. Untreated) 0.613
- PTPN1 (protein tyrosine phosphatase non-receptor type 1): Rho (Log2e Treated vs. Untreated) 0.594
- FOXF1 (forkhead box F1): Rho (Log2e Treated vs. Untreated) 0.563
- ZBTB10 (zinc finger and BTB domain containing 10): Rho (Log2e Treated vs. Untreated) 0.561
- TSC22D1 (TSC22 domain family member 1): Rho (Log2e Treated vs. Untreated) 0.532
- CBL (Cbl proto-oncogene): Rho (Log2e Treated vs. Untreated) 0.53
- CNN1 (calponin 1): Rho (Log2e Treated vs. Untreated) 0.526
- CDKN2C (cyclin dependent kinase inhibitor 2C): Rho (Log2e Treated vs. Untreated) 0.523
- HOXC13 (homeobox C13): Rho (Log2e Treated vs. Untreated) 0.511
- CLDN6 (claudin 6): Rho (Log2e Treated vs. Untreated) 0.502
- POU3F2 (POU class 3 homeobox 2): Rho (Log2e Treated vs. Untreated) 0.478
- LYL1 (LYL1 basic helix-loop-helix family member): Rho (Log2e Treated vs. Untreated) 0.473
- RBPMS2 (RNA binding protein, mRNA processing factor 2): Rho (Log2e Treated vs. Untreated) 0.457
- MIDN (midnolin): Rho (Log2e Treated vs. Untreated) 0.453
- FOXA1 (forkhead box A1): Rho (Log2e Treated vs. Untreated) 0.445
- SGK1 (serum/glucocorticoid regulated kinase 1): Rho (Log2e Treated vs. Untreated) 0.433
- FOXL2 (forkhead box L2): Rho (Log2e Treated vs. Untreated) 0.431
- UBASH3A (ubiquitin associated and SH3 domain containing A): Rho (Log2e Treated vs. Untreated) 0.43
- UBASH3B (ubiquitin associated and SH3 domain containing B): Rho (Log2e Treated vs. Untreated) 0.428
- CBFA2T3 (CBFA2/RUNX1 partner transcriptional co-repressor 3): Rho (Log2e Treated vs. Untreated) 0.425
- HOXB9 (homeobox B9): Rho (Log2e Treated vs. Untreated) 0.42
- CREBBP (CREB binding lysine acetyltransferase): Rho (Log2e Treated vs. Untreated) 0.417
- TGFBR2 (transforming growth factor beta receptor 2): Rho (Log2e Treated vs. Untreated) 0.413
- FOXO4 (forkhead box O4): Rho (Log2e Treated vs. Untreated) 0.412
- RASA2 (RAS p21 protein activator 2): Rho (Log2e Treated vs. Untreated) 0.409
- HNF4A (hepatocyte nuclear factor 4 alpha): Rho (Log2e Treated vs. Untreated) 0.409
- ZBTB25 (zinc finger and BTB domain containing 25): Rho (Log2e Treated vs. Untreated) 0.407
- RHOXF2B (Rhox homeobox family member 2B): Rho (Log2e Treated vs. Untreated) 0.406
- RHOXF2 (Rhox homeobox family member 2): Rho (Log2e Treated vs. Untreated) 0.406
- IGF2BP1 (insulin like growth factor 2 mRNA binding protein 1): Rho (Log2e Treated vs. Untreated) 0.397
- ARRDC3 (arrestin domain containing 3): Rho (Log2e Treated vs. Untreated) 0.384
- PTPN9 (protein tyrosine phosphatase non-receptor type 9): Rho (Log2e Treated vs. Untreated) 0.378
- MEIS1 (Meis homeobox 1): Rho (Log2e Treated vs. Untreated) 0.375
- HOXA13 (homeobox A13): Rho (Log2e Treated vs. Untreated) 0.359
- FEV (FEV transcription factor, ETS family member): Rho (Log2e Treated vs. Untreated) 0.358
- CCNB1 (cyclin B1): Rho (Log2e Treated vs. Untreated) 0.355
- SESN2 (sestrin 2): Rho (Log2e Treated vs. Untreated) 0.354
- BPGM (bisphosphoglycerate mutase): Rho (Log2e Treated vs. Untreated) 0.333
- CBARP (CACN subunit beta associated regulatory protein): Rho (Log2e Treated vs. Untreated) 0.31
- JUN (Jun proto-oncogene, AP-1 transcription factor subunit): Rho (Log2e Treated vs. Untreated) 0.31
- SESN3 (sestrin 3): Rho (Log2e Treated vs. Untreated) 0.286
- SIRT1 (sirtuin 1): Rho (Log2e Treated vs. Untreated) 0.285
- CPEB4 (cytoplasmic polyadenylation element binding protein 4): Rho (Log2e Treated vs. Untreated) 0.266
- MAST2 (microtubule associated serine/threonine kinase 2): Rho (Log2e Treated vs. Untreated) 0.264
- ARID1B (AT-rich interaction domain 1B): Rho (Log2e Treated vs. Untreated) 0.252
- TFAP2A (transcription factor AP-2 alpha): Rho (Log2e Treated vs. Untreated) 0.249
- MAP3K21 (mitogen-activated protein kinase kinase kinase 21): Rho (Log2e Treated vs. Untreated) 0.241
- ACVR2A (activin A receptor type 2A): Rho (Log2e Treated vs. Untreated) 0.237
- SESN1 (sestrin 1): Rho (Log2e Treated vs. Untreated) 0.231
- CEP57L1 (centrosomal protein 57 like 1): Rho (Log2e Treated vs. Untreated) 0.231
- AHR (aryl hydrocarbon receptor): Rho (Log2e Treated vs. Untreated) 0.231
- TOB1 (transducer of ERBB2, 1): Rho (Log2e Treated vs. Untreated) 0.228
- KIF21B (kinesin family member 21B): Rho (Log2e Treated vs. Untreated) 0.226
- E2F1 (E2F transcription factor 1): Rho (Log2e Treated vs. Untreated) 0.223
- ACVR2B (activin A receptor type 2B): Rho (Log2e Treated vs. Untreated) 0.222
- UBE2D1 (ubiquitin conjugating enzyme E2 D1): Rho (Log2e Treated vs. Untreated) 0.22
- NAP1L1 (nucleosome assembly protein 1 like 1): Rho (Log2e Treated vs. Untreated) 0.219
- HBZ (hemoglobin subunit zeta): Rho (Log2e Treated vs. Untreated) 0.219
- CNNM4 (cyclin and CBS domain divalent metal cation transport mediator 4): Rho (Log2e Treated vs. Untreated) 0.217
- TSC22D3 (TSC22 domain family member 3): Rho (Log2e Treated vs. Untreated) 0.213
- CDKN2AIP (CDKN2A interacting protein): Rho (Log2e Treated vs. Untreated) 0.213
- TOB2 (transducer of ERBB2, 2): Rho (Log2e Treated vs. Untreated) 0.211
- FAM110C (family with sequence similarity 110 member C): Rho (Log2e Treated vs. Untreated) 0.206
- TACC3 (transforming acidic coiled-coil containing protein 3): Rho (Log2e Treated vs. Untreated) 0.203
- LHX1 (LIM homeobox 1): Rho (Log2e Treated vs. Untreated) 0.203
- ANKRD11 (ankyrin repeat domain 11): Rho (Log2e Treated vs. Untreated) 0.2
- CEP57 (centrosomal protein 57): Rho (Log2e Treated vs. Untreated) 0.198
- CENPE (centromere protein E): Rho (Log2e Treated vs. Untreated) 0.188
- SLC6A9 (solute carrier family 6 member 9): Rho (Log2e Treated vs. Untreated) 0.185
- MAP4 (microtubule associated protein 4): Rho (Log2e Treated vs. Untreated) 0.18
- ARHGEF2 (Rho/Rac guanine nucleotide exchange factor 2): Rho (Log2e Treated vs. Untreated) 0.178
- WNK4 (WNK lysine deficient protein kinase 4): Rho (Log2e Treated vs. Untreated) 0.175
- CPEB1 (cytoplasmic polyadenylation element binding protein 1): Rho (Log2e Treated vs. Untreated) 0.174
- CENPI (centromere protein I): Rho (Log2e Treated vs. Untreated) 0.152
- SGO2 (shugoshin 2): Rho (Log2e Treated vs. Untreated) 0.152
- UBA52 (ubiquitin A-52 residue ribosomal protein fusion product 1): Rho (Log2e Treated vs. Untreated) -0.153
- UBE2D3 (ubiquitin conjugating enzyme E2 D3): Rho (Log2e Treated vs. Untreated) -0.156
- TUBA4A (tubulin alpha 4a): Rho (Log2e Treated vs. Untreated) -0.162
- KLHL9 (kelch like family member 9): Rho (Log2e Treated vs. Untreated) -0.172
- CDK6 (cyclin dependent kinase 6): Rho (Log2e Treated vs. Untreated) -0.173
- FMNL3 (formin like 3): Rho (Log2e Treated vs. Untreated) -0.175
- PPP2R5A (protein phosphatase 2 regulatory subunit B'alpha): Rho (Log2e Treated vs. Untreated) -0.176
- GATA2 (GATA binding protein 2): Rho (Log2e Treated vs. Untreated) -0.177
- WDCP (WD repeat and coiled coil containing): Rho (Log2e Treated vs. Untreated) -0.179
- PRDM6 (PR/SET domain 6): Rho (Log2e Treated vs. Untreated) -0.184
- AKT3 (AKT serine/threonine kinase 3): Rho (Log2e Treated vs. Untreated) -0.189
- PHACTR1 (phosphatase and actin regulator 1): Rho (Log2e Treated vs. Untreated) -0.192
- OGA (O-GlcNAcase): Rho (Log2e Treated vs. Untreated) -0.194
- IRF3 (interferon regulatory factor 3): Rho (Log2e Treated vs. Untreated) -0.194
- RAB36 (RAB36, member RAS oncogene family): Rho (Log2e Treated vs. Untreated) -0.199
- CCND2 (cyclin D2): Rho (Log2e Treated vs. Untreated) -0.203
- CDC20 (cell division cycle 20): Rho (Log2e Treated vs. Untreated) -0.204
- PDS5A (PDS5 cohesin associated factor A): Rho (Log2e Treated vs. Untreated) -0.207
- KIF11 (kinesin family member 11): Rho (Log2e Treated vs. Untreated) -0.209
- MAP2K6 (mitogen-activated protein kinase kinase 6): Rho (Log2e Treated vs. Untreated) -0.213
- CPQ (carboxypeptidase Q): Rho (Log2e Treated vs. Untreated) -0.22
- HDAC6 (histone deacetylase 6): Rho (Log2e Treated vs. Untreated) -0.221
- CCNF (cyclin F): Rho (Log2e Treated vs. Untreated) -0.223
- AKT1 (AKT serine/threonine kinase 1): Rho (Log2e Treated vs. Untreated) -0.225
- L3MBTL3 (L3MBTL histone methyl-lysine binding protein 3): Rho (Log2e Treated vs. Untreated) -0.237
- CDAN1 (codanin 1): Rho (Log2e Treated vs. Untreated) -0.247
- KCNH2 (potassium voltage-gated channel subfamily H member 2): Rho (Log2e Treated vs. Untreated) -0.25
- DIAPH1 (diaphanous related formin 1): Rho (Log2e Treated vs. Untreated) -0.25
- SLC2A3 (solute carrier family 2 member 3): Rho (Log2e Treated vs. Untreated) -0.252
- KLF4 (KLF transcription factor 4): Rho (Log2e Treated vs. Untreated) -0.253
- MED14 (mediator complex subunit 14): Rho (Log2e Treated vs. Untreated) -0.254
- MAML1 (mastermind like transcriptional coactivator 1): Rho (Log2e Treated vs. Untreated) -0.257
- HNRNPU (heterogeneous nuclear ribonucleoprotein U): Rho (Log2e Treated vs. Untreated) -0.258
- EIF4G2 (eukaryotic translation initiation factor 4 gamma 2): Rho (Log2e Treated vs. Untreated) -0.263
- SERTAD3 (SERTA domain containing 3): Rho (Log2e Treated vs. Untreated) -0.266
- SLC38A5 (solute carrier family 38 member 5): Rho (Log2e Treated vs. Untreated) -0.268
- CSRNP1 (cysteine and serine rich nuclear protein 1): Rho (Log2e Treated vs. Untreated) -0.27
- KLF5 (KLF transcription factor 5): Rho (Log2e Treated vs. Untreated) -0.278
- MAML2 (mastermind like transcriptional coactivator 2): Rho (Log2e Treated vs. Untreated) -0.281
- GADD45A (growth arrest and DNA damage inducible alpha): Rho (Log2e Treated vs. Untreated) -0.285
- NSD3 (nuclear receptor binding SET domain protein 3): Rho (Log2e Treated vs. Untreated) -0.293
- KIF2C (kinesin family member 2C): Rho (Log2e Treated vs. Untreated) -0.299
- CHKA (choline kinase alpha): Rho (Log2e Treated vs. Untreated) -0.305
- CCNJ (cyclin J): Rho (Log2e Treated vs. Untreated) -0.307
- SERTAD2 (SERTA domain containing 2): Rho (Log2e Treated vs. Untreated) -0.308
- GATA6 (GATA binding protein 6): Rho (Log2e Treated vs. Untreated) -0.313
- NCOA3 (nuclear receptor coactivator 3): Rho (Log2e Treated vs. Untreated) -0.318
- SAMD4B (sterile alpha motif domain containing 4B): Rho (Log2e Treated vs. Untreated) -0.319
- ZC3HAV1 (zinc finger CCCH-type containing, antiviral 1): Rho (Log2e Treated vs. Untreated) -0.335
- SERTAD1 (SERTA domain containing 1): Rho (Log2e Treated vs. Untreated) -0.375
- CDKL1 (cyclin dependent kinase like 1): Rho (Log2e Treated vs. Untreated) -0.377
- KIF18B (kinesin family member 18B): Rho (Log2e Treated vs. Untreated) -0.385
- MYC (MYC proto-oncogene, bHLH transcription factor): Rho (Log2e Treated vs. Untreated) -0.413
- CCND3 (cyclin D3): Rho (Log2e Treated vs. Untreated) -0.413
- EP300 (EP300 lysine acetyltransferase): Rho (Log2e Treated vs. Untreated) -0.422
- GATA1 (GATA binding protein 1): Rho (Log2e Treated vs. Untreated) -0.435
- SOS1 (SOS Ras/Rac guanine nucleotide exchange factor 1): Rho (Log2e Treated vs. Untreated) -0.468
- MAML3 (mastermind like transcriptional coactivator 3): Rho (Log2e Treated vs. Untreated) -0.475
- BCR (BCR activator of RhoGEF and GTPase): Rho (Log2e Treated vs. Untreated) -0.485
- MAP2K3 (mitogen-activated protein kinase kinase 3): Rho (Log2e Treated vs. Untreated) -0.521
- KLF1 (KLF transcription factor 1): Rho (Log2e Treated vs. Untreated) -0.677
- BAK1 (BCL2 antagonist/killer 1): Rho (Log2e Treated vs. Untreated) -0.906

Cells: K-562 (Chronic Myeloid Leukemia Cell Line)
Setup: Drug Exposure, 13 Days, Abt-751 400.0 nM
Phenotype: response to chemicals
